Gene set: BLMH
Species: Homo sapiens
Database: Harmonizome dataset CM4AI KOLF21J CRISPRi Gene Perturbation Atlas
Description: bleomycin hydrolase. Bleomycin hydrolase (BMH) is a cytoplasmic cysteine peptidase that is highly conserved through evolution; however, the only known activity of the enzyme is metabolic inactivation of the glycopeptide bleomycin (BLM), an essential component of combination chemotherapy regimens for cancer. The protein contains the signature active site residues of the cysteine protease papain superfamily. [provided by RefSeq, Jul 2008] (NCBI Entrez Gene Database, 642)
Set type: gene perturbation
Association: gene-gene perturbation associations by differential expression of gene A following perturbation of gene B
Measurement: gene expression by RNA-seq

Increased expression (248):
IRF8, SERPINE3, CCNB3, TMEM100, NPSR1, APOA2, FAM90A1, GFAP, NFAM1, MED18, ADAD2, CA1, TM4SF4, FOXA2, ADRB2, LGALS7B, LTBP2, ARL5C, NTRK1, HLF, COL7A1, FAM90A26, DNAJC5B, SLC6A3, ANKRD22,
SPINK4, TCAF2, SLC39A4, NMUR1, EVPL, EPHB3, STAP1, ERAP2, RASGRF1, NFE2, NRGN, NLRP9, NLRP3, POPDC2, REM2, GALR2, LGALS4, ARSI, OR2AJ1, GLRA3, SOWAHB, NUDT18, LONRF3, TMEM121, FOXJ1,
MUC20, CRYGN, TAS2R13, IL17C, OR9H1, DIPK1C, CFAP157, RTL9, VEGFD, SMIM36, GIPC3, GBP6, BGN, AVPR1B, ST6GALNAC2, GPR34, ERFE, CBLL2, PEAK3, SPMAP2L, SPMIP10, LOC114841035, EXOC1L, DPEP2NB, CSP2,
LIPT2-AS1, C8orf90, H4C15, H4C11, TMEM238L, MGAM, MGAT4D, GPR85, FAM131C, CCR9, RNF113B, MYH13, TFEC, TLR4, HAPLN2, SCRT2, CYP3A4, NR1I3, MMD2, F5, FAM228A, SPEM1, OTOR, FMO2, OR6F1,
SLC2A9, SAG, RDH8, SRPK3, DOK7, RAB36, GRAP, CBLN2, PDCL2, RSPH10B2, HHATL, S100Z, TBC1D10C, GOLGA6A, ADAM7, SPINK9, CDH10, CYS1, TESPA1, CST7, A3GALT2, CCDC159, LRRC46, TMEM132E, GNA15,
CLEC4D, AKR1B15, DYDC1, EXTL1, GABRR3, FIBIN, PCDHGA3, CD27, MYH7B, GSC2, MSMP, TSPAN16, FAIM2, MEPE, TEX26, ZNF831, IP6K3, GFRAL, TEX19, CER1, P2RX6, ITGAM, ANKRD20A1, EGR3, ITGB7,
ZC3H12D, TPPP2, SRD5A2, DES, MMP3, PXT1, ANGPTL6, MIS12, GALNT15, ANKRD62, DMTN, AGR2, SLC34A1, ARMCX6, TRIM29, ABCA13, PADI3, ISX, CYP4Z1, BPIFC, CCDC166, BIN2, APOD, SLC28A1, TTBK1,
SMIM22, CD8A, ZPLD1, CEACAM20, ZMYND15, ABCC5, GP1BA, KLB, ADCK5, YY2, ANO7, MPHOSPH10, F12, MTCH1, PNP, ABCA12, RORB, CHMP2A, LYRM4, GARRE1, GPN1, C3, PODNL1, OR2H2, PCP4L1,
LRRC8E, H4C1, SYNPO, LY6G6C, KCNT2, MOB3A, SLC16A7, TLCD3B, TMEM254, CCDC117, HUS1B, TSPAN9, AHRR, PLPP3, MICOS13, PRM1, ELAC1, DPM1, NADSYN1, NSG2, HSPB1, POLR2J, DAZL, CKLF, C2orf81,
INPP1, ADAMTS5, PNCK, HSP90AB1, ARRDC1, ISCA2, TEX30, SHARPIN, VPS37D, P4HA2, ZNF789, CIAO1, PCTP, SNAP91, SPATA45, RIN3, DTNA, MIPEP, RPL3, RARG, HGS, TTLL4, MECR

Decreased expression (111):
CCDC60 LMAN2 CLIC2 TOR4A THAP10 VIPR1 CST6 DNAI3 FMNL1 LOC107985101 RNF112 FOXP2 DDX43 CD1D DNAH12 PLA2G4B LOC105378220 TIE1 SP6 IL2RB CD300A LRRC55 THEM6 REEP6 CHRNB2
AOC3 DNAI2 LECT2 LTB4R2 TCIRG1 TRPC7 MATCAP2 CCDC163 GPC5 ZNF652 GBX1 ADRA2B MESP1 SLC6A12 RELN PDZRN4 TAF9B BARX1 PCDHGA7 SAMD11 GJD3 METTL27 CYP7B1 SMIM18 RCAN3
KTI12 AKAP8L APOBEC2 MUC4 IQCE TBC1D32 ZDHHC23 PYGB C2orf92 EGFR RER1 VPS53 PHF1 POLL NCOA3 ZSCAN16 ATL3 ATP6V1E1 EIF4E2 SNAI3 VMA12 LDB3 TSHR PLAC8 TULP1
GTF2IRD2 QPRT B9D2 BTBD17 STAC2 OR3A2 EPC2 EPHA1 PXYLP1 STXBP4 SPR ADAM15 MARCHF2 COPS7A ANO2 DHFR2 DENND2D TGFB3 UBE2V1 EIPR1 PSMD6 PCDH7 JMJD4 TMEM25 SHLD2
ODF2L MOCOS ZBTB43 CHST7 BPNT2 TIMM22 SSC4D BAZ2B CLASRP FAM76B SLC2A13
